TRMT10A
Homo sapiens, CM4AI KOLF21J CRISPRi Gene Perturbation Atlas, Harmonizome

Up-regulated genes (201):
AMN, AKR7L, PCSK6, TTLL13, MTPN, TRIM42, PTK6, GOLGA8R, PCDHGC3, GCNT3, CD80, PADI4, SLC6A1, DHH, ZAR1L, TMEM74B, ANKK1, NCKAP1L, ADAM21, CXCL16, DDX43, LOC102724877, C6orf118, PCDHA5, C2CD3,
CD8B2, GRSF1, PRR29, MIOX, LRTM3, MYPN, MYCT1, C9, CFHR1, AKR1B15, EPOP, GPR146, R3HDML, RPS12, MAL, CNGB1, WEE2, CD63, PPEF2, HNF1B, CYP4A22, OR6J1, ATP9B, CD300A, PIGG,
CHAT, UBE2U, TDO2, SALL1, ABCC12, BCO1, BGN, CORO6, GDPD4, GBP6, ADGRF5, CD19, PTDSS1, IDO2, LTC4S, CPO, DTWD1, DEFB134, LCN15, NLRP11, CIZ1, NOXO1, WSCD1, PCDHB15, CTAGE9,
SACS, FGF9, CFAP45, FCGR2B, SPATA31H1, DMTN, ZACN, AMOTL1, RGS4, KRTAP13-4, MAGED4B, OR8G5, LURAP1L, CA11, PLA2G4D, SPACA9, DEPP1, PDCD1, ASPNAT, MNX1, KLHL1, ALOX5AP, LOC114841035, GJA3, FOXG1,
CHRM1, PTH1R, RNF122, LY6G6D, MR1, VCX3B, PIK3IP1, ITGBL1, CRHR1, FOXI2, AMTN, SCNN1G, GREP1, EDN3, ANGPTL3, SULT2A1, GRIA2, CACNA1H, DDIT4, MST1, KRT17, RESP18, PZP, TBX10, NUDT17,
RPL37A, CAV3, TNFRSF14, CERKL, ZXDA, CHAC1, H3-7, TRAF3IP3, TMEM45B, GPR22, IL2RA, PCDHA11, FGF20, TNFSF13B, CHAD, ZAN, SLC36A3, COL20A1, TMEM185B, FGF21, KAZALD1, TEX53, MS4A13, FGL2, LCN12,
ARL14EPL, PLAAT2, MRGPRE, SLC28A2, SLC6A19, AMHR2, RGR, RPS15A, GPRC5A, ALG10B, POTEF, CLDN34, SLC6A2, BTG4, OR1L8, LBX2, ITGA2, ITGAD, RNF227, SULT1A4, CFHR3, ITGAM, C2CD4D, TSPAN19, RPS28,
NUTM2G, SLC22A31, MAP7, AQP8, VEGFA, TENM2, COX7A1, STX11, RBFOX1, PINLYP, LRP1, TAL2, LDB3, FGF19, LIMS3, PENK, PRG4, C3AR1, POTEE, C1orf105, SIDT1, DDX53, TACC2, NR1I2, TGM3,
SLC9C2
